# LJP005 BT20 24H-mitoxantrone-0.04

Organism: Homo sapiens
Source: Enrichr library LINCS L1000 Chem Pert
Set type: genes differentially expressed after treatment with a drug or compound
Resource: https://clue.io/

Up-regulated or higher (20):
- ADRB2 (adrenoceptor beta 2)
- ARL4C (ARF like GTPase 4C)
- BEX1 (brain expressed X-linked 1)
- CDKN2A (cyclin dependent kinase inhibitor 2A)
- CST3 (cystatin C)
- DTL (denticleless E3 ubiquitin protein ligase adapter)
- DUSP1 (dual specificity phosphatase 1)
- GADD45A (growth arrest and DNA damage inducible alpha)
- GATM (glycine amidinotransferase)
- GINS1 (GINS complex subunit 1)
- H2BC12 (H2B clustered histone 12)
- KLF4 (KLF transcription factor 4)
- LAMP5 (lysosome associated membrane protein 5)
- NNMT (nicotinamide N-methyltransferase)
- OPN3 (opsin 3)
- PLOD2 (procollagen-lysine,2-oxoglutarate 5-dioxygenase 2)
- RRM2 (ribonucleotide reductase regulatory subunit M2)
- SCGB2A1 (secretoglobin family 2A member 1)
- SLC20A1 (solute carrier family 20 member 1)
- TACSTD2 (tumor associated calcium signal transducer 2)

Down-regulated or lower (29):
- A2M (alpha-2-macroglobulin)
- ALCAM (activated leukocyte cell adhesion molecule)
- ASPM (assembly factor for spindle microtubules)
- CDC20 (cell division cycle 20)
- CENPF (centromere protein F)
- CHI3L1 (chitinase 3 like 1)
- CYP1B1 (cytochrome P450 family 1 subfamily B member 1)
- DMBT1 (deleted in malignant brain tumors 1)
- ELF5 (E74 like ETS transcription factor 5)
- FRZB (frizzled related protein)
- GPRC5A (G protein-coupled receptor class C group 5 member A)
- HMOX1 (heme oxygenase 1)
- HOXD1 (homeobox D1)
- IFT57 (intraflagellar transport 57)
- KIF14 (kinesin family member 14)
- LGALS1 (galectin 1)
- LRRFIP1 (LRR binding FLII interacting protein 1)
- LY75 (lymphocyte antigen 75)
- MALL (mal, T cell differentiation protein like)
- MMP3 (matrix metallopeptidase 3)
- MTDH (metadherin)
- NFIB (nuclear factor I B)
- NQO1 (NAD(P)H quinone dehydrogenase 1)
- PLK1 (polo like kinase 1)
- PRRC2C (proline rich coiled-coil 2C)
- PSRC1 (proline and serine rich coiled-coil 1)
- SH3BP5 (SH3 domain binding protein 5)
- TPR (translocated promoter region, nuclear basket protein)
- TREM1 (triggering receptor expressed on myeloid cells 1)
